Organism: Homo sapiens
Source: Harmonizome dataset NIBR DRUG-seq U2OS MoA Box Gene Expression Profiles
Set type: drug perturbation
Association: gene-drug perturbation associations by differential expression of gene following drug perturbation
Measurement: gene expression by RNA-seq

Increased expression (39):
RPS27, NDUFA9, UQCR10, TMEM258, RPS15, RPLP2, POLR2L, TALDO1, ROMO1, RPLP1, TMSB10, MT1E, COX6B1, RPL37A, RPL38, RPS29, FAU, RPL35A, UBA52, MYL12B, UBB, UQCC3, NDUFC2, VPS28, RPS21,
C19orf33, DDTL, RPL41, PRDX5, RPL37, SNRPD2, MDH1, ATP5F1E, CISD3, PSMB6, SSR4, MRPL40, UBC, UQCR11

Decreased expression (11):
MYL6, NFKBIA, DDB2, LRRC37B, FHL2, RNPS1, CTSB, UBAP2, CMTM3, RPL11, MCM3

Set: BB-82-TP51_1uM
Dose=1uM, Tegobuvir (Novartis, 23649154)
Link: https://pubchem.ncbi.nlm.nih.gov/compound/23649154
